CPC012 VCAP 24H-t5840683-10.0
Homo sapiens, Enrichr library LINCS L1000 Chem Pert

Set type: genes differentially expressed after treatment with a drug or compound
Resource: https://clue.io/

Up-regulated or higher (8):
- ADGRE5 (adhesion G protein-coupled receptor E5)
- LDAH (lipid droplet associated hydrolase)
- BZW1 (basic leucine zipper and W2 domains 1)
- CIB2 (calcium and integrin binding family member 2)
- HESX1 (HESX homeobox 1)
- ETHE1 (ETHE1 persulfide dioxygenase)
- GOSR1 (golgi SNAP receptor complex member 1)
- FOXG1 (forkhead box G1)

Down-regulated or lower (17):
- APMAP (adipocyte plasma membrane associated protein)
- COL11A1 (collagen type XI alpha 1 chain)
- KAZALD1 (Kazal type serine peptidase inhibitor domain 1)
- LOC145678
- PCBD1 (pterin-4 alpha-carbinolamine dehydratase 1)
- PKLR (pyruvate kinase L/R)
- PPAN (peter pan homolog)
- PPP2R5B (protein phosphatase 2 regulatory subunit B'beta)
- RENBP (renin binding protein)
- ZNF783 (zinc finger protein 783)
- ZNF787 (zinc finger protein 787)
- ZNF79 (zinc finger protein 79)
- ZNHIT2 (zinc finger HIT-type containing 2)
- ZNHIT3 (zinc finger HIT-type containing 3)
- ZNHIT6 (zinc finger HIT-type containing 6)
- ZSCAN12 (zinc finger and SCAN domain containing 12)
- ZSCAN16 (zinc finger and SCAN domain containing 16)
